# Crispr-Based Screen Kat7 Driver GSE124197 6

Organism: Homo sapiens
Source: Enrichr library RNAseq Automatic GEO Signatures Human
Set type: genes differentially expressed between conditions of a GEO RNA-seq study

Up-regulated or higher (250):
DGKD, TUBB4A, MRS2, SLC25A1, WWC1, MT1H, FTL, PLEKHM1, MITF, ADCY8, SPRING1, PEG10, CBX6, UBALD2, ARHGEF18, HAMP, HKDC1, RRAS2, CKB, SLC66A1, AGAP6, EEIG1, PPP2R2A, ID4, WNK2,
HSP90AA1, CYREN, C3orf52, LIPH, AP5Z1, HERC2P2, CEBPA, PCYT1A, H3C14, NQO1, CLCN7, SHISA9, NOCT, ATP6V0C, CNNM1, TMEM140, ADGRG6, PSG4, HMOX1, PIK3R2, NCK2, CEBPB, ABCA3, CENPT, RAP1GAP,
CPEB4, RRAGC, HSD17B11, KLHL5, CRACR2B, CHKA, MRNIP, NADK, GNPDA1, ATP1B3, EPHB6, EPAS1, SACK1G, ERRFI1, CGN, NEFL, PTPRM, GCNT2, SH2D5, DLG5, ALDH1A1, GNA13, ZNF697, KYNU, CYFIP2,
RIT1, ILDR2, CDKN1A, NSMF, BAK1, CHML, ID3, MT1F, SQSTM1, SLC4A11, SPECC1, SPON1, CPT1A, MAPK8IP2, KIF21A, AKR1C1, SPNS2, FRAS1, LAT, PSMD2, LPCAT1, FGD4, NUDT9, HES2, HHLA1,
KLC1, SPTAN1, SPTBN1, ATP6V1E1, NDRG4, RAB27B, TNFRSF10B, RP11-443P15.2, IDS, SMAD7, WWC2, TAF13, ATOSB, GDA, BAAT, AC013461.1, BAMBI, RHOF, SPAG1, PDZD8, PLCD3, JAG2, MROH1, RENBP, ATOH8,
ID1, TMBIM1, LETM1, PDXK, CLCN6, LIMCH1, L3HYPDH, MCRIP2, ARHGEF28, NSDHL, FTH1, DNTTIP2, SLC27A4, TRIB1, SLC7A6, FASN, KLHL21, GOLGA3, RP11-515E23.1, KANK1, AGFG1, HSPH1, DNAJC6, ATP6V1H, DTNA,
H3C15, JADE1, TXNRD1, ME1, LARP1, C1orf116, FAM50A, HR, KIAA0930, DAGLA, PLEKHB2, DUSP4, SOX6, LSS, PPP2R5B, BAZ2A, ANGPTL3, TFRC, TMEM54, ATP6V1B2, NPAS1, SRXN1, PLXNC1, LURAP1L, C19orf25,
HIVEP2, RBM24, MIDN, RIOK3, MTCL1, SLC40A1, SLC2A2, MT1G, IGF2R, PFKFB2, EPG5, PFKFB3, RCL1, RIPOR1, ENO3, CDKN2B, MYH14, UGT1A9, GCLC, H1-2, NIPA1, OPTN, CMTM4, CDK5RAP2, SLC29A3,
ABCC9, H2BC4, ITGA3, RUSC2, KRT20, PNPLA3, IL18, ETF1, RAB6B, STOM, SLC12A4, MAB21L3, SPATS2L, GSR, ZNF432, RRAGD, FLCN, ENHO, CLCN4, EFR3A, WNK1, AFP, FOSL1, ABCC2, VPS53,
RASSF3, UAP1L1, ANKRD1, ACO2, MROH2A, ATP6V1C1, TMEM178B, HES4, ARHGEF7, PNMA3, OSBPL3, FDFT1, FMNL2, SFN, ARL4C, CITED2, H4C8, ATP13A3, SREBF2, CRYAB, TFPI, PALM2AKAP2, LIPA, IKBKG, HSP90AB1

Down-regulated or lower (250):
A1BG, A2M, ACSM2B, ACSM5, ADAMTS7, ALDH6A1, AMBP, ANLN, ANP32B, ANPEP, APLP2, APOA1, APOA4, APOC1, APOH, ARHGAP11A, ARHGEF2, ARL4D, ARRDC2, ATP2B2, B2M, BCAM, BHMT, BIRC5, BPHL,
BST2, C1QTNF5, C1R, C1S, C2, C2orf72, C3, C4A, C4B, C4BPA, C6, C8A, C9, CALR, CCL2, CCNB1, CD302, CD68, CDC20, CDH5, CEBPD, CENPF, CFB, CFI, CLU,
CNN1, CNPY3, CP, CPB2, CREB3L3, CRYL1, CTDSP1, CTDSP2, CYBA, CYP27A1, CYP2C8, CYP2E1, CYP4V2, CYP8B1, DDOST, DEK, DLGAP5, DLL4, DNMT1, DPYS, EMP2, ENPP2, ERLIN1, ESPN, EXT2,
F11, FABP1, FAM20C, FBL, FBXL7, FCGRT, FGA, FGB, FGG, FGL1, FHL3, FKBP11, FOXA3, FOXM1, FRMD4A, GALNT18, GALNT2, GGH, GLIPR1, GLIS2, GLTPD2, GLYCTK, GNPNAT1, GPC1, GPC3,
GPC6, GPNMB, GPT2, H2AZ1, H3-3A, HGFAC, HJURP, HNRNPA0, HP, HPN, HPX, HS6ST1, HYOU1, IFITM3, IGFALS, IL33R, IL6ST, ITGA5, ITIH1, ITIH3, ITIH4, JDP2, KDR, KIF20A, KIFC1,
KLKB1, KNG1, LBP, LDHB, LGALS3BP, LIME1, LMAN1, LMNB1, LPA, LRG1, LY6E, LYZ, MCM5, MDK, MKI67, MYADM, MYOM1, NASP, NAV1, NID1, NRP1, NUCB1, NUCB2, NUSAP1, NYNRIN,
ORM1, ORM2, OTC, P4HB, PAPSS2, PARP16, PARVA, PCK2, PCSK6, PDIA3, PDIA4, PDIA5, PDIA6, PECAM1, PHF19, PHGDH, PLA2G2A, PLG, PLGLB1, PLGLB2, PLK1, PRC1, PRDX4, PRKCSH, PTMA,
RAB13, RAB27A, RARRES2, RCN1, RIN2, RPL10, RPN2, RPS3, RPS3A, RPS4X, RRM2, SACK1D, SDC4, SELENOP, SEMA4B, SERPINA4, SERPINA5, SERPINA6, SERPIND1, SERPINF1, SERPINF2, SERPING1, SHROOM2, SLC1A4, SLC25A47,
SLC27A3, SLC2A4RG, SLC38A4, SLC43A3, SLC44A1, SLC4A4, SLC6A9, SLFN5, SORBS3, SPAG5, SPINT2, SPP2, SSR2, ST6GAL1, STMN1, SUMF2, TACC3, TF, TGFBI, TIMP3, TK1, TMEM176A, TMPO, TMPRSS6, TMSB10,
TNC, TNFSF10, TNFSF15, TOP2A, TPM4, TPT1, TPX2, TRIB2, TRIOBP, TRIP13, TSPAN9, TTPA, TTR, TUBA1B, UBA7, UNC5CL, VCAM1, VKORC1, VNN1, VWA1, WARS1, XAF1, XBP1, ZCCHC24, ZNF467

Study: GSE124197
